CPC019 HCC515 6H-BRD-K64304398-10.0
Homo sapiens, Enrichr library LINCS L1000 Chem Pert

Set type: genes differentially expressed after treatment with a drug or compound
Resource: https://clue.io/

Up-regulated or higher (42):
- ADAM10 (ADAM metallopeptidase domain 10)
- AKIRIN2-AS1
- AKR1A1 (aldo-keto reductase family 1 member A1)
- APEH (acylaminoacyl-peptide hydrolase)
- AQP9 (aquaporin 9)
- ATP2A3 (ATPase sarcoplasmic/endoplasmic reticulum Ca2+ transporting 3)
- ATP6V0E1 (ATPase H+ transporting V0 subunit e1)
- ATP8B2 (ATPase phospholipid transporting 8B2)
- CALCRL (calcitonin receptor like receptor)
- CD40 (CD40 molecule)
- CDH3 (cadherin 3)
- CDK19 (cyclin dependent kinase 19)
- CLCN7 (Cl-/H+ antiporter 7)
- DPF2 (double PHD fingers 2)
- FAM234B (family with sequence similarity 234 member B)
- GMNN (geminin DNA replication inhibitor)
- GRID2 (glutamate ionotropic receptor delta type subunit 2)
- HEATR1 (HEAT repeat containing 1)
- IGHM (immunoglobulin heavy constant mu)
- INPP1 (inositol polyphosphate-1-phosphatase)
- IREB2 (iron responsive element binding protein 2)
- IRF1 (interferon regulatory factor 1)
- ITGA2 (integrin subunit alpha 2)
- KAT7 (lysine acetyltransferase 7)
- KAZN (kazrin, periplakin interacting protein)
- KHDRBS3 (KH RNA binding domain containing, signal transduction associated 3)
- KNG1 (kininogen 1)
- LMX1B (LIM homeobox transcription factor 1 beta)
- MVB12B (multivesicular body subunit 12B)
- MYO1F (myosin IF)
- NAP1L1 (nucleosome assembly protein 1 like 1)
- NOLC1 (nucleolar and coiled-body phosphoprotein 1)
- PPP1R12B (protein phosphatase 1 regulatory subunit 12B)
- PRY (PTPN13 like Y-linked)
- PTMA (prothymosin alpha)
- RB1 (RB transcriptional corepressor 1)
- RETREG2 (reticulophagy regulator family member 2)
- SLC11A2 (solute carrier family 11 member 2)
- TGM1 (transglutaminase 1)
- TSPAN6 (tetraspanin 6)
- ZNF821 (zinc finger protein 821)
- ZNF83 (zinc finger protein 83)

Down-regulated or lower (30):
- PDIA6 (protein disulfide isomerase family A member 6)
- CTDP1 (CTD phosphatase 1)
- KDM4C (lysine demethylase 4C)
- DDX23 (DEAD-box helicase 23)
- TBP (TATA-box binding protein)
- ARHGAP25 (Rho GTPase activating protein 25)
- CRYGC (crystallin gamma C)
- ANK1 (ankyrin 1)
- RAB11FIP2 (RAB11 family interacting protein 2)
- CCDC33 (coiled-coil domain containing 33)
- CCNB1 (cyclin B1)
- CD3E (CD3 epsilon subunit of T-cell receptor complex)
- FAM120A (family with sequence similarity 120 member A)
- CDH4 (cadherin 4)
- INVS (inversin)
- ILK (integrin linked kinase)
- LINC00574 (long independently transcribed non-coding RNA 574)
- STX1A (syntaxin 1A)
- RNF34 (ring finger protein 34)
- ABCA6 (ATP binding cassette subfamily A member 6)
- CSPG4 (chondroitin sulfate proteoglycan 4)
- MFNG (MFNG O-fucosylpeptide 3-beta-N-acetylglucosaminyltransferase)
- CDV3 (CDV3 homolog)
- TADA3 (transcriptional adaptor 3)
- IDUA (alpha-L-iduronidase)
- SMC3 (structural maintenance of chromosomes 3)
- CRYGB (crystallin gamma B)
- CLIP1 (CAP-Gly domain containing linker protein 1)
- ADCYAP1 (adenylate cyclase activating polypeptide 1)
- ABCA5 (ATP binding cassette subfamily A member 5)
